Organism: Homo sapiens
Source: KEA3, L1000FWD kinase drug targets library
Content: genes that change under drugs that target the kinase (L1000)

Genes (467):
APOA2, TSPYL5, PRPF4, HERPUD1, CRISP3, RUFY3, PLIN3, F2RL1, TCP1, SLURP1, KCNN2, CRABP1, PPP1R15A, ADH1B, COCH, MMP7, IDE, P4HB, SEZ6L2, TLE4, STEAP3, PPIB, ERLIN1, ID1, ALDH1A3,
CD24, DLK1, BEX1, RHCG, EDNRB, PBX3, PTPRC, MICALL1, MICAL3, SERPINI1, HSPA4, REEP1, CEACAM1, PIK3R1, ZFP36L1, GOLGA8H, VCAM1, PSD3, CDK8, TMED5, OLFM1, GATA6, NMD3, MS4A6A, DIAPH2,
DEPTOR, CEP170, CSTA, AFP, DLX2, CD163, IDH3A, MUC1, ANPEP, GANAB, HSPA2, CYP1B1, ZIC1, PDIA6, KRT13, MSLN, PRELP, CR2, MT1HL1, CDCA4, AMACR, COMMD10, TICAM1, TRIB2, PTGIS,
CHRDL1, GUCY1B1, IER5, HMGN3, DSTN, S100A13, ASB13, MLLT11, RNASE1, INSIG1, ALB, TGFA, TUBB2A, PKIA, MT1F, APLP2, PEG10, TPM4, HMGN5, ANGPT1, SERPINB5, HSPB8, FABP4, MED21, SLC26A2,
THAP11, PRDX2, BMP2, ITIH2, FXR1, SPARC, HMGCS1, RAMP1, CERS6, RPS4Y1, EEF1A2, XPNPEP1, SMTN, S100A7, PDXK, COMP, EXT1, BIRC2, HP, SULF1, ENPP2, S1PR1, S100A2, TMEM41B, ZNF226,
SLC35E3, H2BC8, CSRP2, PLCB4, MAGEA6, HSPG2, EZR, SLC43A3, SCGB1A1, YWHAE, MAGEA1, SELE, ORM1, SLC5A3, G0S2, NFYB, FZD2, KRAS, SPRR3, MAGEA5P, HRH1, TSPAN13, CCT2, LBH, HSDL2,
PLAU, SFRP1, CD44, MLEC, SPOCK1, TNS1, PAX6, CRYBG1, CD1A, TSPAN7, CYP51A1, OXSR1, ITM2A, SPINK1, SPINK5, EFHD1, CALR, GPC3, TP53BP2, PLAAT4, GUCY1A1, CAPG, NUCB1, SLPI, MS4A3,
ERBB3, IRS2, CMAS, MTF2, SLC39A14, FDFT1, PSAP, IKZF1, SCD5, PLSCR1, OBSL1, PLAUR, TYRP1, PIR, DMD, COL11A1, CASP10, ATF5, KAT6B, UQCRC2, SQOR, GATA3, ABCC3, SFTPA2, LRRC17,
YWHAZ, YTHDF1, MT1M, FKBP2, LYZ, NID2, PTX3, MOCOS, MRC2, SPATA20, SDC1, MAB21L1, STK38L, CBS, TTR, ICAM1, CDKN1C, RDH11, DHCR7, CXCL12, SCG5, DCK, CA8, KIT, MAP7,
PIK3C2B, TMEM176B, EVI2A, TSPAN1, PDIA4, AKAP12, MBNL1, DACH1, DRAM1, TAF9B, TGM4, SOX9, TMPO, MAFB, PI3, VAMP8, MANF, RAB9A, KLHL21, APOD, SDF2L1, RAD21, ATP2B1, GAL, TLE1,
ELMO1, MID1, PIP, RETREG1, HMGB2, BST2, DUSP5, ADGRL2, THBS1, DBI, MT1E, AK2, DIXDC1, TLK1, NELL2, GPX7, MX2, DLD, VWF, SFRP4, PRKCH, HOXB7, KRT5, MSMB, JADE2,
LMO2, CTSB, MARCKSL1, UBE3B, PTGDS, HECA, CNPY2, CCND2, DSG1, ATP2B2, HS3ST3A1, SLC33A1, SECTM1, MSX1, KRT1, JAG1, CBX3, MNAT1, GPX2, GPX1, TMX4, EPHA3, CRELD2, ITGB2, SLC12A2,
HYOU1, NUDT11, CORO1A, RARRES1, TIMP3, KRT4, NCALD, ECHDC2, ACTC1, BIK, MEF2A, DDX3Y, MZT2B, IFITM3, NOTCH3, TWIST1, EFEMP1, SH3BGRL, UBE4A, MYCL, SPRR1B, C7, GRIA2, MTSS1, MAGEA12,
FRY, MAGEA3, RBP1, MFHAS1, NEK2, CXCL14, TBX3, TWF1, ABCA1, HOPX, TCEA2, BCHE, EDEM1, EMP1, ATP6V0E2, GSN, TACSTD2, NCK1, PTGER4, ADGRG6, BACE1, HOXB6, CA2, AEBP1, CDH5,
RAB11FIP2, TPD52L1, OLFML3, STEAP1, MS4A4A, MCAM, CD46, ACKR3, APOLD1, SULT1C2, CPE, UPK1B, PLPP1, SSR1, PDZK1IP1, IDI1, SLCO3A1, MSRB1, DDX3X, VAMP5, HCAR3, PPP2R5A, SEL1L3, SORBS3, SPRY1,
MGP, AMDHD2, TFF3, PDIA3, EFEMP2, TNFRSF10B, BAD, HSP90AA1, MAP2K3, CA12, SLC27A2, ANO1, KAZN, LDLR, FBP1, HLA-DQB1, EFNA1, PPID, ETFA, CALD1, SERPINA1, MEF2C, MSMO1, CNN3, CYB561,
MME, GPRC5B, NKX3-1, BSPRY, SPATS2L, TFF1, FOXD1, RFNG, LYPLA1, TMT1A, HNMT, SGCB, CKAP4, TFPI2, CD99, ZNF512B, STK39, CYB5A, MZT2A, UBR7, SOX13, ACAT2, PVRIG, SPDEF, SPAG4,
KRT19, MPDZ, CSRP1, FAM30A, ZNF185, GPX3, ROBO1, HLA-DQA1, RCAN2, RGS2, DHX9, MAP3K5, SFTPB, IGFBP2, MYH11, AIM2, SQLE, WNT5A, CDV3, NUSAP1, FOLR1, TNFAIP3, ISYNA1, DUSP2, FADS3,
CTSE, ID4, IGKV1-5, VCL, HMGCR, WFDC1, COL17A1, MRPL23, GRHPR, MTDH, LHFPL2, SFN, GLIPR1, EPB41L2, PPFIBP1, MAPT, HEY1

Set: MAPK11.MAPK14 CPC017 SKB 24H:BRD-K42452249-001-01-7:10
